CRCGN017_MCF10A.WT.HP_24H:P09
Homo sapiens, Harmonizome dataset Carcinogenome Chemical Perturbation Carcinogenicity Signatures

procarbazine 10.98 um perturbation at 24 h in MCF10A.WT.HP (Carcinogenome)

Set type: small molecule perturbation
Association: gene-small molecule perturbation associations by differential expression of gene following small molecule perturbation
Measurement: gene expression by L1000 assay

Increased expression (814):
KIF5C, WIF1, NFKBIE, GSTM2, UGDH, RFPL3, PPM1B, NID2, NANOS3, RFPL2, ZNF217, KLK2, SSBP2, FBXO3, HOXD1, COMP, RLN1, PDE9A, PMAIP1, ELF2, DDX42, SLC30A1, ADAM9, ZNF813, ZNF124,
SGCB, ZNF350, UBR7, RAPGEF2, KRABD4, CNPY3-GNMT, EDN1, APIP, PECR, HERC1, GUCY1B1, CNPY3, DNAJB14, ANXA4, PRKAR2B, ADGRF5, AGL, NKAPD1, PLEKHF1, ZNF331, LRIG2, TRIM13, GLRX2, SERINC5, NIPSNAP3B,
FRZB, ZNF211, KLKB1, BTN2A1, SLC1A6, FKBP1B, CCNH, CHMP5, CNNM4, NFU1, NEK7, UPK3A, ZNF75D, DPP4, ERLIN2, AIRIM, PNKP, ZNF280B, CRHBP, SLC6A5, MSANTD2, MMADHC, UBQLN2, ZNF329, PAK1IP1,
RLN2, MAP4K3, PLAAT4, TSPAN12, GHR, DUSP11, RASL11B, METTL4, SIRT1, ZNF322, RTN2, RTCA, STMN4, ZNF304, PPM1E, ANGPTL2, HUNK, MTFR1, TRPM8, CCNJ, GIMAP6, TBC1D15, SPIN2B, MPC2, RIT2,
NANOG, CERT1, ARG2, ACVR1, ICAM2, IGFBP3, OBP2B, MAPK10, GMPR, SHROOM2, PRSS23, TENT4A, ZCCHC2, MMP2, ARMCX2, SNAP91, RSAD2, ZNF415, ARMCX3, CA7, RNF144A, NUP153, PRKG2, SLC6A12, GPR63,
THAP10, TBPL1, PLCL1, UNC13A, KLK1, KIZ, NFATC3, ATP6V1B1, VPS35L, SBDS, WASHC5, RECK, MAMLD1, NELL1, MPPED1, NAP1L2, C2CD5, CA4, WDR7, CHST12, PCMTD2, MYF5, COL8A2, KDR, GSTCD,
ENTPD5, SLC38A2, HEY2, SCG3, TDRD12, CADM1, CASP10, SCN3A, CHN1, SLC35A1, GCNT2, DLX5, CD302, TMEM35A, ZNF8, PPIP5K2, HAUS3, KLF1, PARM1, ACSM3, EMCN, SPRY1, OMD, HIGD1B, CNTN2,
TRIM11, RNF38, DIXDC1, CDKN2AIP, TSPAN7, BACE1, BMP5, ULK2, COL11A1, CLIC5, DPY19L4, GRK3, HSD17B11, LIN7B, TAF2, RTN1, CDC27, TESK2, APOBR, MS4A12, ZDHHC13, NGRN, KCNAB1, KLHDC2, SP2,
FAM124B, ERMAP, HLA-DRA, VSIG2, KDM3B, ACAN, ZNF250, ALG11, S100PBP, CCL2, CP, ZBTB10, EFHC1, TAF11, FUT1, FXYD7, SPATA7, PKIG, MMP27, TMPRSS2, KLHL9, ICAM4, LIN28A, ARHGAP29, ZNF423,
ZNF197, ARID5B, CAMTA1, MPPED2, MOG, TFDP2, ZNF135, MSI1, MAGEH1, ATRNL1, RHAG, OPN1MW3, OLFML1, MAP3K3, AQP8, ZW10, GALNT8, ZNF74, OPRK1, ST6GALNAC5, MSLN, RNF115, OSER1, PPM1D, SUCLA2,
PEX11A, ZNF667, ZNF701, NACAD, FRMD4A, PSMA2, SH2B3, MEOX1, ISG15, SLC22A17, GPRC5B, GTF2B, SLC35E2B, OR51E2, ZBP1, SYNPO2, PYY, AMPH, CNIH4, MTM1, HBE1, AIPL1, ACVRL1, FZD10, COL9A1,
SLC4A8, SEC24B, ACTL8, CPED1, ITIH5, ZNF34, CSGALNACT2, PAX8, CDKN1B, RAPGEF3, GNG3, ADGRG1, SLC27A6, CEP15, HDAC9, COL14A1, SYN2, RCAN2, SLC9A2, PCDHGA8, PFKFB2, BRS3, RBPJL, MORC3, PLA2G12A,
GMCL1, PNMA8A, ITM2C, ZNF180, CHST5, AIDA, ARFGEF1, CAPZA2, ARC, GIMAP4, RNF19B, KIF3A, UBR2, ZCCHC10, PDGFRL, THSD4, TIMP2, DAPP1, MAP9, RCBTB2, DCX, ATF3, A2M, MAPK9, LUM,
CNKSR3, ZNF134, CEACAM7, TDP2, PKDREJ, AGPAT4, KIF1A, TAF5, CUZD1, EVI2B, ZNF611, PLPPR1, NGFR, DKK3, RAPGEF5, COLEC10, CNGA1, TCL1B, TMEM59, ZNF154, CPA2, GJA4, CCRL2, SLC4A1AP, USP6,
INAVA, ARMCX1, SPANXB1, STK38, SLCO3A1, THSD1, CCDC177, DEGS1, SLC66A3, TMEM35B, SNX2, VTCN1, MOCS1, ENPP4, IFRD1, TSHR, NMNAT2, SCN2A, RNASE12, TEX14, CPM, TAS2R3, OPCML, SEPTIN4, SLC35A3,
ITFG1, DTX4, PID1, CD38, TRMT61B, MMP23B, ATG10, FNTA, SERPINI2, ZFYVE26, ANO2, PGBD5, ARMCX5-GPRASP2, TRPV2, TENT2, MUC16, SLC6A3, RHBDF1, PKNOX2, NMBR, STX12, CCR9, OR3A3, SLITRK2, KRT32,
TRHR, CD2AP, SOX17, ARID3A, SORCS3, DYRK3, CCL4, DDX60, KIF17, TNF, PPP1R14D, VPS41, MYL9, USP6NL, RRH, KIF13A, THBS3, MAGEA8, GRM3, PTK2B, PODNL1, FANCE, QPCTL, KLHL3, ZNF639,
KCNIP2, PLPP1, GCC2, MYCT1, TBK1, NLGN3, ZNF548, PLAAT1, RGS5, MFHAS1, CD55, MAN2A2, KCNJ14, TRAPPC11, ZNF223, SERPING1, MT1M, FMR1, LOC105379278, SCPEP1, TBC1D12, TMSB15B, N4BP2L1, PCSK7, RGS16,
E2F3, FBXO21, PNRC2, CLDN4, CLN8, TNFSF12, GPR22, UNC5C, GGTLC1, ZNF235, TVP23B, DOCK4, DNAI4, CRYZ, HABP2, C5, LDOC1, CRIM1, HMG20A, PREX2, XRCC2, ZSCAN9, WRNIP1, DET1, CYP26A1,
ZNF33B, CKMT2, CDC42BPA, SPAM1, SMCHD1, NALF1, PRR14L, TERT, TESPA1, ZNF175, NEK3, GPR21, ADIRF, GATA1, TUT7, SETD6, PI15, JADE3, PLS3, MIMS2, MINPP1, CPLX3, LAMTOR3, PIBF1, ZNF669,
FAM149A, RAB40A, FBLN2, NBEA, PDCL3, GPR17, ARL15, TRIM10, EIF2AK3, NPY4R2, SEC14L5, BCAS2, RGS7, ZNF587B, PPEF1, MS4A5, CA5B, LOC122539214, RNF11, TTC12, SCN4A, ZNF492, LY6H, STXBP3, FES,
SOX3, GUCA2B, NTAN1, APPBP2, NOTCH4, PDE1C, IDO1, TMEM151B, ZNF606, SERTAD3, KCNQ2, PDE8A, MN1, AGO1, SCN9A, PDE10A, INHBC, NLRP3, EBLN2, DAGLA, CRNKL1, ABCA1, PCDHA9, SEMA3E, RNF170,
EFR3B, DHX40, TNMD, SCAMP5, KLK14, PDIA2, SRD5A2, IFNW1, ANKMY1, ATP5PB, OMG, PRCP, BEST2, ZMIZ1, CDH10, IQSEC1, FBXO34, CHRNG, SLC14A1, ARID4A, MMUT, CCDC28A, RHOBTB1, FXYD2, CRB1,
ERBIN, PSG11, TSNAX, CHRND, SLC30A4, RNF13, OR2H2, ZSCAN18, CUX2, B3GAT1, RAI14, RYR2, MMRN2, ASPN, PAFAH2, PRDM14, GLT8D2, HAPLN2, TOPORS, HBZ, FAM246A, CELA3B, PTGER2, ZFR2, SPTA1,
ACVR2B, PELI1, MYH10, DND1, SOX5, ISYNA1, UTF1, LRRTM4, THSD7A, SPIN2A, RAB21, NHLH1, TAAR2, MATN3, CPB1, SKIC3, CLCA4, VENTX, FUBP3, PYHIN1, PTN, CELA2B, KERA, NAA16, GARRE1,
PIK3CA, MSR1, SSPN, SV2B, CD1D, G6PC2, DPF1, PZP, HTR6, CSRNP2, NPY1R, ZNF544, DMXL1, KNTC1, ECM2, MEF2C, ANKS1A, DDX52, HRH3, EVI2A, ABCA5, VPS26A, TRIM33, TOR1B, PAGE4,
CHRM5, SCN3B, ZNF532, IGFBP5, MSH3, NXF3, TAF5L, WLS, TTC17, LMAN1L, FCHO1, COL1A2, VDAC3, MYBL1, ABHD18, FOXH1, ACADL, HPGDS, CDHR2, CASP1, SLC3A1, ARL4C, PTPN4, C5AR2, SHCBP1L,
CABP2, MMAB, CFAP69, IGF2, SCUBE2, TMEM100, KLHL29, CALCR, KCNJ4, AK5, ATG14, NCK1, ADAMTS6, NCAPD3, DHX8, RHOQ, EPN2, TUBAL3, FBXO42, PGK2, MSMB, FECH, RNF5, PFDN4, DUSP28,
TULP2, MOSPD1, PRKACG, MC3R, BCL9, STEEP1, TGFB2, AJAP1, HSPA12A, ZNF277, TMEM184C, CYP39A1, LIM2, FAM131B, ALMS1, KAT2B, DPP8, TSC1, DNM3, CRYGA, AP3B2, ADGRL2, FN3K, TMSB4Y, SYN3,
RMC1, CCL3L3, TMEM143, TAF1B, PLAAT2, ICAM5, EYA1, CABYR, SLC18A1, GNPTAB, SUPV3L1, POM121L2, KCND1, IL10RA, KIAA0319, HEXB, KANSL1L, REV1, RHCE, IPO13, PAX1, CYRIA, DPM1, NME5, CELA3A,
NLRP2, ZNF362, ACAD8, ZNF318, NDUFAF5, DNMT3A, BBS9, ZNF260, KRTAP5-3, ARID4B, DFFB, TTI1, LRRK1, ZNRF2, CDADC1, SLC7A2, GAP43, MPC1, CDC50B, TUSC3, CAPN5, MOGAT3, GAL3ST1, VPS54, USP15,
MVB12B, YPEL5, SLC24A4, TM2D1, PARP8, KCNJ2, NXPH3, CENPC, RAI2, CCZ1B, SOX2, CASP5, ABHD11, CCP110, TLR7, IFT56, LRRC40, PTGDR2, PTPRB, DAAM2, RNF44, BMP4, SPANXA1, OR1E1, FGD2,
PRR5, ELAVL4, ST3GAL5, JCHAIN, ESM1, ADGRL4, DNA2, GCG, HOXC13, IL25, CNKSR2, ZNF257, RPS6KA6, FGF18

Decreased expression (440):
KRT14, MSMO1, PUF60, PFN1, PGAM4, OXA1L, FPGS, PLOD3, AKT1, ABCF3, CD81, UQCR10, TLCD3A, CSK, VAT1, GFUS, HMGCS1, SEC61A1, ARFIP2, TUBA4A, S100A8, TOMM70, NSDHL, CCT5, ANXA2,
PSMD2, MSN, STUB1, MAPKAPK3, TFG, MRPS2, BASP1, TWF2, CDK4, DDIT4, LOC112694756, ECH1, PAFAH1B3, STXBP2, ETFB, AMDHD2, AP2M1, CARMIL1, CANT1, POLR2I, TKT, MVP, NT5DC2, USF2, PARL,
MRPL12, PLIN3, MTA1, EIF4H, STX10, IKBKG, EIF2B5, ZYX, IFRD2, CLTB, NUDC, SORBS3, PNPLA3, IER3, F8A2, ATP6V0C, PLK1, AHSA1, EIF4G1, GNAI2, MRPS16, PRMT5, LTF, AK4, TUFM,
CAPNS1, CCT7, RBM42, ACTN4, LASP1, CALR, DHCR7, FAM174C, COG4, SF3B2, CDC20, ACTN1, GADD45GIP1, ARL6IP4, LAGE3, CNN2, SRPRB, PRPF19, ZNF672, RNF220, PEBP1, TNFRSF12A, NAP1L4, PDCD5, POLDIP2,
TGFBR2, TNIP1, FLNA, ENO1, AFG3L2, DUS1L, TRAF1, CLASRP, EEIG1, HGS, ZDHHC24, SNRPC, SCAP, CLUH, B4GALT4, HSD17B10, HPS6, AATF, PLCB3, HRAS, CDCA4, AXIN1, ATP5F1B, CARM1, ALG3,
HSPB1, CD320, TRAP1, RPS6KB2, ATP5F1D, PIP4K2B, TMED1, IRAK1, TPI1, RCC1L, TCN1, MRPL30, B4GAT1, POLD4, PYCR1, COPS7A, INTS3, ELP5, SEPTIN9, CDC25B, S100A2, MALT1, BMAL1, PSMB8, WDR1,
PAGR1, KIF2C, ANO10, UQCRC1, ARPC5L, UQCRFS1, ARPC1B, RPL8, MST1R, ILK, PPP1CA, IFITM3, CLPB, GIPC1, TUBB4B, SCAMP2, CCNO, ELAVL1, TMEM147, ANXA6, YIF1A, ATOX1, GRAMD1B, TRIP10, CBX6,
PABPC1, MAP4K4, TSR3, EXOSC4, TP53, COX6B1, MICALL1, SCARB1, GMDS, ERG28, MUL1, MT2A, RUVBL1, MYDGF, BUD23, KRT6B, CAP1, VOPP1, SCYL3, MDFIC, EFNA3, UBE2NL, NISCH, BAD, MYBL2,
PTBP1, FLOT2, IDI1, RPS6KA1, HEATR1, IVL, COX8A, SMARCD2, EMD, R3HDM4, CDK6, ADGRE5, ODAM, SEC13, JADE2, BSG, PRMT1, GNB5, ASF1B, ASAP1, SLC67A1, HSPD1, FOSL1, SSNA1, PFKFB4,
NPDC1, SRMS, NIPSNAP1, MAPK3, BLCAP, DPP3, GALE, SPINK5, VDAC2, U2AF2, TCTN2, CBFB, PA2G4, FAM50A, ICAM3, GSTP1, FARSA, CDC123, SNX17, ENTPD6, LYPLA2, PRKCD, SDHAF1, EVL, ALDOC,
MMS19, MAP3K6, RIPOR1, STX1A, LDHA, GYS1, MVD, DVL3, DDX54, HACD1, SIAH2, AP1B1, PSMD8, CTTN, MSRA, SMARCB1, TFDP1, KRT6A, SMAGP, CST3, DYNC1H1, PSMD9, DAZAP1, PSMD3, FGFBP1,
LGALS7B, TYR, ZNF384, FSCN1, SIGMAR1, PRB2, GLRX5, RFC2, SLC25A1, PES1, STAP2, SPRR2B, BLMH, MZT2B, TSPAN4, SAE1, PMPCA, PCDHB16, ARF1, PLCG1, CLCA2, DIABLO, MRPL24, TMED9, NCBP2,
NIT2, GNB2, IL21R, TRIM28, ARHGDIA, MRPS7, TPM4, CSTB, CBR3, EPHB3, PSMB7, DPM2, LIPG, NSMF, FADD, MRPL23, NDUFV1, HSP90AA1, EIF6, ZNF747, ARF5, NME1, TUBB6, POM121C, PARP3,
SLC35H1, GMPPA, TBCB, TMED3, IRX5, CLPP, CCR7, WAS, PLEK2, LTBR, LRPAP1, KDSR, POLR2E, NFKB1, FSTL3, SYNGR2, BSPRY, ATP13A2, SRC, PSMD6, RAC2, MSL1, ADIPOR2, MVK, ATP6V0E2,
NME4, FUS, LRRC31, ENO2, NIP7, DALRD3, CRCT1, RHOT2, EIF3B, PITX1, DHX38, LRRC8E, PCYT1A, TNNC1, IGFBP2, DCBLD2, SRSF9, PPP1R14B, CHMP1A, GRINA, CIRBP, ARMC6, RHOG, MTG1, WDR83OS,
SH3D19, CDR2, INPPL1, ACOD1, SMPD4, KDELR1, GNG5, MYBBP1A, CLDN15, ACY1, EMP3, VPS4A, TSPO, PLEC, SAC3D1, CGGBP1, PHB2, ENDOG, RALGDS, CASZ1, KLC1, ENTREP3, DDB2, MAP4, LOC102724594,
SERPINB8, DECR2, LDLR, TMEM267, MKRN2, KPNA4, DEAF1, MGAT4B, TOMM40, RUVBL2, PARN, NPLOC4, ATP13A1, MRPL4, NOLC1, CCT3, PLS1, AK8, PRDX1, NOP16, B2M, EGR1, PPP2R1A, BATF, BOP1,
PPRC1, DCPS, PKN1, EDF1, CD151, TMBIM6, RRP7A, AHCY, TNIK, GIT1, ECD, HNRNPDL, TMEM115, HSPE1, TBC1D10B
